Organism: Homo sapiens
Source: Harmonizome dataset NIBR DRUG-seq U2OS MoA Box Gene Expression Profiles
Set type: drug perturbation
Association: gene-drug perturbation associations by differential expression of gene following drug perturbation
Measurement: gene expression by RNA-seq

Increased expression (279):
MT2A, MT1E, PGK1, HMOX1, FTH1, TIMP1, DDIT4, TMSB10, GAPDH, EIF4EBP1, MT1X, ATP6V0B, BEST1, UPP1, NDRG1, FTL, KISS1, SLAMF9, LOC112694756, FAM162A, SLC3A2, S100P, EIF1, SQSTM1, DEFB118,
SLC2A1, CD63, SLC2A3, CA9, UBC, GLRX, MT1G, DEPP1, ANKRD11, ZP4, HRNR, MRPL13, HLA-B, RPL37, MT1H, C12orf57, TPI1, RPS4X, ADM, ENO2, MYEOV, RPL19, TXNRD1, ENO1, TPT1,
OCIAD2, SLC25A37, EEF1D, ITGB5, RPL28, GSTP1, PLAUR, ATF4, PLOD1, BNIP3L, DDTL, ARLN, SCG5, HLA-A, RPL11, NQO1, RPLP1, CALY, VGLL4, FAU, SLC1A5, MTHFD2, MT1F, RPL13A, RIMKLA,
SH3BGRL3, ESM1, RSL24D1, RPS5, GUK1, TMBIM6, RPS3, NUPR1, FKBP1A, TPST1, SUN3, IL1A, RPS16, RPS11, LDHA, MMP9, AADAC, SFTPA2, RHOF, STC1, NOP53, NNMT, UXT, GSTO1, RPL9,
POFUT4, RPL15, RPS8, WDR45, GNPDA1, RPL36, SLC2A14, NPPB, PHACTR3, RPL27A, CTSB, TRIB3, RPSA, UBA52, EIF3L, RPLP2, PFDN5, PFN1, P4HB, EFHD2, EGLN3, RPS23, ITM2C, SEC61G, ZNF90,
RPS15, RPL23, RACK1, COXFA4L3, FOXD1, RNF181, RPS18, ERO1A, PFKFB4, FXYD5, RPL4, RPL18A, WDR54, LRP10, ALDOC, ZNHIT1, PHGDH, CEBPB, S100A9, EEF1A1, ARPC1B, SDC4, ISG20, PPP1R3C, SSR4,
RPL5, EDARADD, HMGA1, UNCX, RPL38, RNF138, RAPGEF3, TNIP1, MZT2A, ANAPC16, UQCRH, TGFA, PLIN2, GMFG, SRGN, SLC48A1, AKR1C2, HLA-E, BTG1, HLA-C, GPR146, TMEM145, ETV5, CDPF1, ARHGAP18,
TRIM16, SPNS1, GCLM, HOOK2, RPS10, MAFF, SESN2, TM4SF1, COX7A2L, TMEM255B, DUSP5, CASP4, RPS9, PPP1R15A, YBX3, PXDN, REEP5, OLAH, ANKRD37, RPL8, CACNA2D4, SERF2, COX4I1, SPNS2, TM4SF19,
RORA, RPS3A, RPL36A-HNRNPH2, UBALD2, SHC1, TMEM45A, NATD1, G0S2, ERRFI1, DDX41, S100A11, PDGFB, GPX4, ANKZF1, TAC4, LIMS3, HDAC5, ETV4, MOB3A, RPL30, NUDT22, NR4A1, PSMB7, EGLN1, C11orf68,
SERP1, VEGFA, RPL7A, FBXL13, CLEC1B, RPS6, RNASE1, MGAT5, P4HA2, PARN, CSTA, UNC13A, RFTN1, GRN, SSR3, KDSR, SYPL1, DHRS3, FOSL1, UQCRHL, HAX1, SHMT2, DNMBP, SERINC3, S100A10,
OSCAR, RPL27, PLAU, RPL3, PRDX5, CSF2, KRT18, PGF, CTSL, MAP2K1, SMAGP, EIF3D, RPL18, ATP13A2, TXNIP, ARHGDIB, MMP3, NPAS2, GDF15, HINT1, MCUB, EMC3, SPANXA1, AUP1, CST3,
VIM, PLP2, EIF3K, IFI44

Decreased expression (225):
DHRS2 TPM1 AP1M2 CRYAB PDLIM1 KRT17 TMSB4X TUBB TUBB4B HSPB1 TAGLN REXO2 KRT81 KRT80 PCLO SDF2L1 CPA4 ACTG1 NF2 KRT75 CALB2 HAPLN1 S100A2 CCDC85B CD70
FSTL1 FASN TNNT2 JUND MYL9 MAGED1 CNN3 DHCR7 BOP1 STUB1 DTYMK ATOX1 MCAM GSTM4 JPT1 STMN1 TMEM37 GPC1 PGP ANXA10 PAFAH1B3 RPL22L1 CYB5A CDC20 PDLIM7
ERG28 IGFBP5 FDFT1 BIRC5 CAVIN1 SRMS LMCD1 ALOX5 SSC4D ALDH3B1 CENPM PPM1G POLR2E SCD HMGCS1 EIF5AL1 EDN2 SPARC ROGDI CRELD2 FHL2 HCFC1R1 LRRC20 SDC1 ESYT1
TUBG1 ATP5MC1 GLS2 LOXL1 SOAT2 CENPX PHLDB2 COL1A1 SNRPA RAB32 S100A4 MMP24 CALR RAB7B ADGRG1 CSE1L LMBR1 TGFB2 CDKN3 MVD ARL2 POMZP3 GPS1 NDRG3 MRPL14
LAYN KRTAP2-3 MTHFD1 UQCR10 DYSF CALM2 DKK3 TNNI3 NAGLU YWHAH MYL6 EVL TIMP3 MICALL1 GLIPR2 CCDC80 HNRNPD FST CCDC3 LMNA CNN1 MRPL12 DMAP1 DNAJC5 URGCP-MRPS24
CCT7 TRAPPC1 TMEM97 TTYH1 CLDN4 TAGLN2 CREB3L1 NTHL1 FOXS1 RUVBL1 MICA CCNI GAS6 CCDC85C PDZD2 MRPS34 COL16A1 TUBA3C SNRNP70 OLFML3 HSD17B4 IL18 DHCR24 DCXR MRPS7
NAA38 HNRNPAB HAGHL LCTL RBP1 LMNB2 AP2M1 PFDN1 ABCD3 NCF2 PTMA HYAL2 RAB34 RRM2 CTSC SEMA3B PLEKHG3 CGB8 DCTPP1 IPO4 MRPL33 RHOBTB3 FADS2 PCBP4 GTF3A
MMP23B DCBLD1 LOXL4 RBFA MKI67 STEAP3 PER3 SPTAN1 CCBE1 SYNGR1 ASMTL THY1 FOXO6 NUCKS1 BEX3 UQCC2 AHNAK SOX4 DNAJC9 IMPDH2 CFAP58 CLPTM1L ILF3 MSMO1 AP1G2
CNPY4 INTS11 L1CAM SNAPC1 NIPSNAP1 NDUFB10 ARHGEF40 ADORA1 GALK1 AMPH E2F1 METRN HR CXCL14 DBN1 TUBB2B PPP4C WNT5B ILF2 SLC25A1 PCYT2 POLR2L UCP2 PSMD3 BCAR1

Gene set: AC-86-KF37_10uM
Dose=10uM, Capzimin, Proteasome inhibitor targeting PSMD14 (Novartis, 126599606)
Link: https://pubchem.ncbi.nlm.nih.gov/compound/126599606
